# GSE115542_2_v_1_digoxin_human

Organism: Homo sapiens
Source: Harmonizome dataset RummaGEO Drug Perturbation Signatures
Set type: drug perturbation
Association: gene-drug perturbation associations by differential expression of gene following drug perturbation
Measurement: gene expression by RNA-seq

icb 1078mb 18343 control s9 brain group 4 disease state medulloblastoma vs icb 1078mb 22241 digoxin bio s13 brain treat group 4 disease state medulloblastoma (RummaGEO, )

Increased expression (1137):
ABCF3, ACADVL, ACER3, ADAM15, ADAP1, ADCY9, ADGRB2, ADGRL1, ADM5, ADRA2B, AEBP1, AEN, AFF4, AFTPH, AGFG1, AGO2, AGO4, AHCTF1, AIRE, AJM1, AK6, AKAP8L, AKIRIN1, AKT1S1, ALDH8A1,
ALDOC, ALKBH1, ALKBH3, AMFR, AMH, ANAPC1, ANKRD11, ANKRD13C, ANKRD13D, ANKRD40, ANLN, AP2A2, AP3D1, APLNR, APLP2, APP, ARC, ARFGEF1, ARFGEF2, ARHGAP23, ARID1A, ARIH1, ARL17B, ARL6IP1, ARMH4,
ARRDC4, ASAP1, ASH1L, ASPM, ASXL2, ATAD5, ATE1, ATF5, ATG12, ATG2B, ATG4D, ATL2, ATP11B, ATP13A3, ATP1B3, ATP5F1B, ATP5F1E, ATP5IF1, ATP5MG, ATP5MJ, ATP5MK, ATP6AP1, ATP6V0B, ATP6V0C, ATP6V1B2,
ATP6V1G1, ATP6V1H, ATPAF1, ATXN1L, ATXN2, ATXN2L, AUP1, AURKA, AXIN1, AZIN1, B2M, B3GNT4, BACH2, BAK1, BAZ2A, BBC3, BCL11B, BCL2L10, BCL2L12, BCL7C, BCOR, BDP1, BHLHE41, BICDL1, BICRA,
BIN1, BIRC5, BLOC1S6, BLTP3B, BNIP3L, BOD1, BOD1L1, BPTF, BRAF, BRD1, BRD2, BRD4, BRSK1, BRWD1, BTBD1, BTG3, BTN3A3, BUB1B, BUD31, C10orf88, C11orf58, C12orf57, C1orf35, C1S, C2CD2L,
C2orf66, C8orf74, CAB39, CACNA1C, CACUL1, CALM2, CALM3, CALR, CARS1, CBARP, CBL, CBLIF, CBX6, CBX8, CCDC34, CCDC47, CCDC59, CCM2, CCNA2, CCNB1, CCNB1IP1, CCNP, CD164, CD200R1, CD63,
CD79A, CDC20, CDC25A, CDC27, CDC34, CDC42EP1, CDCA2, CDCA8, CDHR4, CDK11A, CDK2AP2, CDKN1B, CDKN2AIP, CDKN3, CDPF1, CDR2L, CDV3, CEBPG, CELSR1, CENPE, CENPL, CENPU, CENPX, CEP170B, CEP20,
CEP43, CEP95, CERS1, CFAP20, CFH, CGGBP1, CHD1, CHEK2, CHMP5, CHPT1, CKAP2L, CKS1B, CKS2, CLASP2, CLASRP, CLEC4A, CLIC4, CLIP2, CLPTM1, CLTA, CLU, CNBP, CNNM2, CNOT1, CNOT7,
CNTRL, COA6, COL11A2, COL7A1, COLEC11, COMMD3-BMI1, COPRS, COPS3, COPS9, COPZ1, COX16, COX4I1, COX6A1, COX7B, COXFA4, CPLX1, CPLX2, CPLX3, CREB5, CREBBP, CREBRF, CRKL, CRTC3, CRY1, CSMD2,
CSNK1D, CSP2, CSPP1, CTDSP2, CTDSPL2, CTNNAL1, CTNND2, CTRB2, CUL3, CWC25, CYCS, CYGB, CYLD, CYTH3, DAAM1, DAD1, DAND5, DAZAP2, DBF4, DCAF10, DCAF15, DCAF4L1, DCP1A, DCTN3, DDIT3,
DDX10, DDX39A, DDX42, DECR2, DEF8, DENND4A, DENND4C, DENND5A, DEPDC1, DGKD, DGUOK, DHRS7B, DLGAP3, DLGAP5, DMPK, DMTF1, DNAJA1, DNAJA2, DNAJB1, DNAJB2, DNAL1, DNM2, DPF3, DPP8, DPP9,
DR1, DSCAM, DTNA, DTX3, DTYMK, DUSP16, DUSP3, DUSP8, DYNC1LI2, DYNLL1, DYRK1A, DYRK4, EAPP, ECHS1, ECSIT, EEA1, EEF1A2, EFCAB14, EHBP1L1, EIF1, EIF1B, EIF2B5, EIF3G, EIF4H, EIF5,
EIF5AL1, ELOB, EMC1, EMC7, EMC9, ENKD1, ENTHD1, ENTPD2, EOGT, EP300, EPHA1, EPN1, ERH, ERP29, ERVK3-1, ETNK2, ETV5, F12, FABP7, FAF1, FAM133B, FAM13B, FAM168B, FAM169A, FAM171A2,
FAM174C, FAM193A, FAM219A, FAM53C, FAM8A1, FAU, FBRS, FBXL20, FBXL3, FBXO28, FBXO33, FBXO34, FBXO40, FBXW5, FGF23, FKBP8, FLCN, FLOT2, FLRT1, FNBP4, FNIP1, FNTA, FOXK1, FOXK2, FOXM1,
FOXO3, FOXO6, FOXP4, FTL, FURIN, G2E3, GABARAPL1, GABARAPL2, GADD45GIP1, GAPVD1, GAS2L3, GATAD2B, GBX1, GDE1, GDI1, GET3, GFER, GGCX, GKAP1, GLRX5, GLYR1, GNA11, GNAQ, GNB2, GNG14,
GNL1, GOLPH3, GOLT1A, GOLT1B, GPATCH8, GPN2, GPR137C, GPR75-ASB3, GPX1, GPX8, GRK2, GSK3A, GSKIP, GTF2A2, GTF2H1, GTF3A, GTSE1, H1-0, H1-10, H2AC12, H2AC25, H2AC6, H2AZ1, H4C15, HACD2,
HAUS2, HBA2, HBP1, HCCS, HCFC1R1, HCFC2, HCN2, HDAC5, HELZ, HELZ2, HERPUD1, HEXB, HIF1A, HINT1, HIVEP2, HJURP, HLF, HMGB2, HMGN2, HNRNPH1, HNRNPH3, HRAS, HRK, HSBP1, HSD17B4,
HSF2, HSPA1A, HSPA1B, HSPA4, HSPB1, HSPH1, IARS1, IDH3A, IFT22, IGIP, IKZF5, INAFM2, ING5, INO80, INO80D, INSYN1, INTU, IP6K1, IQGAP3, IRF2BPL, ITCH, ITGAE, ITM2C, ITPRID1, ITPRID2,
JAZF1, JDP2, JMJD6, JMY, JOSD1, JTB, JUN, JUND, KAT2B, KAT6A, KBTBD2, KCMF1, KCNB1, KCND1, KCNH8, KCNK12, KDELR2, KDM2A, KDM5C, KDM6A, KHDC4, KHSRP, KIAA1671, KIAA2013, KIF11,
KIF14, KIF18A, KIF18B, KIF1C, KIF20B, KIF23, KIF5B, KLC1, KLC3, KLF10, KLF13, KLF6, KLHL15, KLHL24, KMT2A, KMT2B, KMT2C, KMT2D, KMT5A, KMT5B, KNL1, KPNA4, KRT10, LAPTM4A, LARP1B,
LARP4B, LARP6, LARS2, LCORL, LDHAL6B, LHFPL3, LIN52, LMAN1, LMAN2L, LMNB2, LMO4, LNP1, LONP1, LPGAT1, LRP11, LRP3, LRP6, LRRC43, LSM3, LSM7, LTAP1, LTBP3, LYST, LZTS3, MAFF,
MAFG, MAN2A2, MAP1LC3A, MAP1LC3B, MAP2K3, MAP3K12, MAP3K2, MAP3K3, MAP3K4, MAP7D1, MAPK1, MAPK8IP1, MAPK9, MARCHF11, MARK1, MARK2, MARK3, MASTL, MATCAP2, MAZ, MBD4, MCAM, MDM4, MECP2, MED13,
MED13L, MEF2A, MEF2D, MEMO1, MEX3D, MFSD8, MIB1, MIB2, MINDY2, MKNK2, MLXIP, MMP24, MNT, MOK, MORF4L2, MPHOSPH9, MRFAP1, MRPL33, MRPL48, MRPL51, MRPS24, MRPS34, MRPS5, MRPS6, MSL1,
MSL2, MTCH1, MTMR11, MTMR14, MTO1, MTRF1L, MTSS2, MTX3, MUC6, MVP, MXD1, MXI1, MXRA7, MYBL2, MYCBP2, MYCN, MYEF2, MYL6, MYLK2, MYO9A, MYRFL, MYSM1, MYT1, MZT1, MZT2B,
NAA25, NBAS, NCAPG, NCAPH2, NCF2, NCOR2, NDC80, NDUFA13, NDUFB11, NDUFS7, NECAP1, NECTIN4, NEK4, NEMP1, NF1, NGRN, NID1, NIPBL, NKTR, NKX3-2, NKX6-2, NME2, NMT1, NOP2, NOP56,
NPC1L1, NPIPA2, NPIPB13, NPIPB3, NPIPB6, NPR2, NPTN, NR1D1, NR1D2, NR4A1, NSD3, NTAN1, NTPCR, NUF2, NUFIP2, NUP50, NUP58, NUSAP1, NXF1, OAZ1, OCIAD1, OCIAD2, ODF2, OGA, OLFM1,
ONECUT2, OOEP, OR6C6, OSBPL6, OSBPL9, OST4, OTUD5, OVGP1, PAFAH1B1, PAIP2, PALLD, PAN3, PAQR9, PARPBP, PAXBP1, PBX4, PCDH10, PCF11, PCNP, PCNT, PCNX1, PCSK5, PDE2A, PDIK1L, PDRG1,
PDZK1IP1, PEA15, PEAK1, PEG3, PER1, PER2, PFDN4, PFDN5, PGAM5, PHC3, PHF1, PHIP, PHLDA2, PHLPP1, PHPT1, PIGS, PIK3C2A, PLA2G10, PLA2G12B, PLA2G4C, PLEKHA3, PLEKHF2, PLEKHM2, PLK1, PLK4,
PLPBP, PLPPR2, PMEPA1, PNISR, PNPLA2, POLE3, POLG2, POLR1D, POLR2C, POLR2L, POMT2, PPFIA3, PPIB, PPM1D, PPM1E, PPM1K, PPP1CA, PPP1R12A, PPP1R14B, PPP1R15B, PPP1R37, PPP1R3B, PPP1R9B, PPP2CA, PPP2R2A,
PPP2R2D, PPP2R3C, PPP2R5D, PPP2R5E, PPP3CA, PPP3R1, PPP4R3A, PPP4R3B, PPP6R1, PRDX4, PRELID1, PRKAB1, PRKAR2A, PRKCA, PRKD2, PRPF38B, PSMA7, PSMB3, PSMD5, PSMD8, PSPC1, PSRC1, PTCD1, PTCD3, PTK2,
PTTG1, PURB, QRICH1, QSOX2, R3HDM1, RAB10, RAB11FIP5, RAB12, RAB14, RAB1B, RAB30, RAB3GAP1, RAB5IF, RAB6B, RABGEF1, RANBP6, RANGAP1, RAPGEF1, RASL10B, RASL12, RASSF1, RB1, RB1CC1, RBAK-RBAKDN, RBBP6,
RBM15, RBM18, RBM25, RBM26, RBM33, RBM39, RBM4, RBM42, RC3H2, RCAN2, RCOR3, REEP3, RELA, REV1, RFLNB, RFX1, RHBDD3, RHEB, RHOA, RHOB, RHOQ, RIMKLB, RIOK3, RIPOR1, RMND5A,
RNASE3, RNF10, RNF11, RNF114, RNF13, RNF138, RNF145, RNF149, RNF152, RNF157, RNF19A, RNF208, RNF225, RNF44, ROCK2, RPL12, RPL22, RPL27, RPL27A, RPL38, RPL39, RPL41, RPLP0, RPLP1, RPLP2,
RPS10, RPS12, RPS13, RPS15, RPS16, RPS17, RPS19, RPS21, RPS27A, RPS29, RPS5, RPS6KA3, RPS7, RPS9, RSBN1L, RUMY2, RUMY4, RUNDC3A, RUNDC3B, S100A9, SAC3D1, SAR1B, SARNP, SAT2, SCAF4,
SCAF8, SCAMP3, SCLT1, SCRT1, SCYL2, SEC14L2, SEC24A, SEC61G, SELENOF, SELENOO, SEM1, SERF2, SERINC3, SERPINE3, SETD1A, SETD2, SF1, SF3A1, SF3B6, SFPQ, SGTB, SH2D3C, SH3GLB1, SHC2, SHISA5,
SHLD3, SHTN1, SIGLEC1, SIK3, SKA2, SKI, SKIL, SLC15A5, SLC22A17, SLC25A42, SLC26A11, SLC30A1, SLC35F5, SLC35G2, SLC3A2, SLC4A5, SLC6A4, SLC71A1, SLC7A14, SLC9D1, SLF2, SLITRK6, SMC4, SMCHD1, SMG1,
SMG5, SMG7, SMU1, SMURF1, SNAP91, SNAPC2, SNAPC5, SNRPB, SNRPC, SNRPD2, SNRPG, SNTB2, SNX1, SNX2, SNX3, SNX30, SNX6, SOCS4, SON, SOS1, SP2, SPACDR, SPIRE2, SPNS2, SPRED2,
SPTLC1, SQSTM1, SRD5A2, SREBF2, SREK1, SREK1IP1, SRFBP1, SRL, SRRT, SRSF10, STK11, STK40, STMN4, STOX2, STRN3, STRN4, STX5, STXBP5, SULT4A1, SUMO1, SUMO2, SUPT7L, SURF4, SYNGR1, SZRD1,
TACC1, TACC3, TAF4, TAF7, TAGLN2, TAOK1, TAPT1, TARDBP, TAS2R10, TAX1BP1, TBC1D22B, TCERG1, TEF, TERF2IP, TET3, TEX10, TFB2M, TFE3, THOC6, THRA, THUMPD2, TIAL1, TIAM2, TIMM44, TINCR,
TLE5, TLK2, TLX1, TMA7, TMBIM6, TMCO1, TMED2, TMEM11, TMEM126A, TMEM131, TMEM178B, TMEM183A, TMEM184B, TMEM222, TMEM245, TMEM259, TMEM38B, TMEM59, TMEM87A, TMSB4X, TMX2, TNKS2, TNNC2, TNRC6A, TNRC6C,
TOGARAM1, TOLLIP, TP53BP1, TPT1, TRAF3, TRAM1, TRAPPC8, TRIAP1, TRIM67, TRIM8, TRIP11, TRIR, TRIT1, TRMT112, TRMU, TSC1, TSC22D1, TSPAN31, TSPAN7, TTC17, TTC7B, TTK, TTLL11, TXNDC16, TXNDC5,
TXNIP, TXNL1, TXNL4A, TYW1B, UAP1L1, UBA52, UBALD2, UBAP1, UBE2A, UBE2B, UBE2C, UBE2D2, UBE2J1, UBE2L3, UBE2R2, UBE2S, UBE3A, UBE3C, UBFD1, UBL4A, UBL5, UBN2, UBQLN1, UBR1, UBR2,
UBR5, UBXN2A, UBXN6, UBXN7, UCN2, UHMK1, UHRF2, UNC119B, UNCX, UQCR10, UQCR11, UQCRH, UQCRQ, USP15, USP24, USP32, USP36, USP39, USP48, USP7, USP8, UTP18, UVRAG, VAPA, VBP1,
VDAC2, VGF, VHL, VNN1, WAC, WASF2, WDFY3, WDR26, WDR33, WDR45B, WDR62, WDR83OS, WEE1, WHAMM, WWC3, XKR4, XPO1, XPO4, XRN1, YARS1, YOD1, YPEL5, YTHDC1, YTHDF1, YTHDF3,
YWHAE, YY1, YY1AP1, ZBTB11, ZBTB34, ZBTB7A, ZC3H11A, ZC3H12C, ZC3H13, ZC3H7A, ZC3H7B, ZCCHC8, ZFR, ZFTRAF1, ZIM3, ZMAT3, ZNF121, ZNF134, ZNF143, ZNF207, ZNF304, ZNF316, ZNF331, ZNF335, ZNF410,
ZNF461, ZNF529, ZNF547, ZNF569, ZNF592, ZNF638, ZNF721, ZNF770, ZNF776, ZNF791, ZNF844, ZYX

Decreased expression (1236):
HPRT1 LHX1 BEX4 PRDM8 SLC5A3 SCARB2 HDAC9 MEIS3 CPSF3 FGD4 TMTC2 EEF2 SLC25A6 VASH1 VAT1L GLIPR2 DHRS11 PLPPR4 ERBB4 LRRC8D ATP2B4 LRRC3 DPYSL2 SLC1A5 TCAF1
IGDCC4 ELOVL5 PFKM TIMELESS KCNB2 DAG1 LRRTM2 WIZ CAMKK2 EPM2AIP1 ZNF32 XPO5 IPO7 MCC L1CAM METAP1 MYO10 FRMPD2 GRIN3A TP53I11 KCTD10 ZFP69B ZNF517 PCDHGB7 TPM4
DPY19L1 SART1 ZNF491 JAM3 PRRC2B TRIM24 JUP GOSR2 SMPD3 ZNF672 NECTIN1 PSIP1 COTL1 NHLH2 ARHGEF19 ZMYND8 CDK5RAP3 TUBA1C RADIL SEMA3A CCDC33 TRAP1 TRAK2 HYAL2 BARHL1
MARCHF1 NDUFAF6 CREB3L4 HEATR6 MCM6 RPL17-C18orf32 NNAT NONO PAICS TBCD PTCD2 PRL TRIB2 IGSF9B MTR LDB2 PAX6 EDF1 ACAD9 PPIL2 DNAAF3 SLITRK1 KDM4A SKIC2 EIF4G2
PRKAR2B CHTF18 SEC31A GFPT2 MSI1 PSME3 ZFP62 FDPS SCRN2 ALDH7A1 PMPCB SMARCD1 ZC4H2 APBB3 C6orf89 SELENOH BCL2L1 ST13 IDH2 TDP1 DDB1 SMARCE1 PRR36 DHX33 GNG2
C6orf62 DIPK2A POLR1A GMPR2 CD24 PRDX1 TMEM164 RBM12 SLC75A1 AGRN NAT9 SLC37A4 SPON1 DNM1 TTYH2 HTATSF1 EIF4EBP2 UCHL1 CBLN2 MAVS STMN2 SARM1 TELO2 ZBTB45 ARK2C
PKM DHRS7 TMA16 ZNF462 CPXM1 POTEF HUNK NDUFS2 NHSL1 MTAP HNRNPUL2 NFIX GPC2 KATNB1 QARS1 KLHL12 DPP6 RPL31 BRD7 EPRS1 SLX4 DOK6 EIF2AK1 TRO LAMB1
YEATS2 ZDHHC4 EXOC7 AKAP1 MFNG KCTD15 TUBG1 CCND2 SLC16A1 GDI2 ZNF311 HSPA8 SCD MARCKSL1 RBBP7 SHMT2 DYNC1I2 CTTNBP2NL ELOVL2 SHPRH MAGED1 NDUFS1 LRRIQ3 CNKSR3 TBC1D5
FAM234A ARF3 MICAL1 CTPS2 PTOV1 PCLAF PARP6 TKT NASP QSER1 BRD3 TTC31 MPG CELSR3 CACNA1G PRDX2 RPL11 ACOD1 DIRAS1 RPL7A ZNF660 SLC5A6 MAB21L2 TYMS LMBR1L
SEPTIN11 KLHL27 PFN2 MCM4 VPS41 BRCA1 BOP1 ZNF74 ELMOD2 SP8 MBD6 EXO5 RCOR2 SLC6A3 APMAP EPHX2 SMARCA4 CUEDC2 PCDHB3 PRDM12 TEAD3 FOXN3 LMNB1 SETBP1 AGPAT1
IFT80 STK4 HEXIM1 TRIM2 YWHAQ FBL DYNLL2 FZD1 EEF1G TTC5 STXBP1 LNPK ESRRG CLSPN HGSNAT FBLN1 RND3 MTCH2 TTF2 NIPSNAP1 CDHR1 ANK2 SLC35E2B GPRASP2 ATF6B
CNPY3 THAP7 TTC21B NXN PFAS INSIG1 KCNA5 SLC35F3 LGALS8 CCT7 GRIK1 GATD3 SERF1B MAML3 NAV1 PGAP1 SHF VSTM2A XKR5 RPS24 TSPAN14 CACNA1F ZNF48 HS3ST5 KCNC2
INSM1 SLC39A6 RBM34 SLC25A23 TIAM1 TUBGCP2 RAB5B NEUROD4 MAT2A CA4 BMP7 MAGI1 EIF4EBP1 POLR2B BICRAL DBF4B CACNA2D1 PPP2R1A ACSF3 RHBDL3 TNIK MAGED2 FNBP1L SPTBN2 BRME1
AP4M1 AKT3 DROSHA RPS2 ZNF737 SLC25A5 PRSS12 ASB13 R3HDM2 ABCC8 RNFT2 ASXL3 PANX1 AHCYL1 MUTYH MGAT5 FLNA RIOX2 MARCHF6 CMPK1 HMGCS1 FREM2 EPB41 CPSF4 AP1G2
DCAF11 SEPTIN6 SV2B PRPF38A NCBP1 MDK DNAJC5 MAPK7 NYAP2 DCTN4 ENAH CCT6A AREL1 ADGRA3 MARCKS FARSA NOL3 TMCC3 CEBPZOS SCRT2 DESI2 PIGO PSMD4 CEP250 GOLM1
HNRNPR DGKB TBCK HNRNPA0 PAPPA2 NNT SINHCAF METAP2 GRAMD4 FAM117B RAB33B NUDT21 MPP3 PKN3 BZW2 DEAF1 NPM1 NEFL CROCC KHDRBS1 HERC2 ACLY PLEKHG4B CADPS ARHGEF9
TSPOAP1 PARP4 NFIA ANP32E GAB2 ATP1A3 MANF ADSL PLXNA1 GRAMD1A MATR3 MBTPS2 ARRB1 MAT2B MTMR4 UCP2 CDK4 MDC1 CHGA CYP7B1 TUBB2B PTGFRN PCDH17 CIRBP BRINP2
PRRC2A UBC SLC25A24 CCDC88C PRKX MACF1 CRMP1 CCDC171 ARFGAP2 SMC1A RBPJ CD200 SLC19A1 STRADA DISP3 NCSTN DDX3X INHBB ANAPC5 ENOX2 SPTAN1 TBC1D1 VIM NUCKS1 ZDHHC22
ARHGEF40 VASH2 LZTR1 EFNB1 ADAM22 PTPN11 DMAP1 ARSD GOLIM4 RNF144A COCH DAPK1 MPND CD9 PRPF6 LDHB RPL23 PRKDC LRRC45 TARBP1 EEF1A1 NELFE AIDA BCL7A CBX2
DYNC2I2 TTYH3 NT5DC3 MAML2 RAI14 LHX9 DCHS1 MMP15 LAP3 TTLL12 VPS13C NOP53 FKBP1A ORAI2 AMER2 DCLK1 POLD1 NCKAP5L EIF2B3 DCAF16 PYGB FKBP5 LHX4 SLC37A3 TERF1
C21orf58 BHLHE22 EIF3L CARHSP1 MCM5 ZNF354C NEFM MAP4K4 LOC102724560 DDX11 MTHFD2 BEX3 SBK1 TINF2 AK8 BMERB1 FASTK AMOTL2 PEG10 ZSCAN9 ARL4D APBB2 HAUS4 HSF4 HSP90AB1
PTGES3 TBR1 RPGRIP1 TRAPPC9 MUSK LTA4H ZNF480 HNRNPA3 STRADB PHF14 MRPL57 CBX5 MTHFSD ANO8 UQCRC1 EIF4A1 SYN2 ZIC4 PEX19 PRR3 TP53 RSAD1 RPS4X PTP4A3 TBC1D7
GNL3L PCBP4 SPATA20 ZC3H4 MED12 ADH5 TMEM175 TCF7L1 YPEL1 AQR NFYA PGK1 KCNJ2 DHPS SV2C ZNF845 CALB2 TLL1 SYNCRIP RASGEF1B SYNE2 DCX PELI1 VPS16 RPL4
DRAXIN AKAP11 CLN6 C14orf132 NAA40 HPDL COPG1 GANC NPPC KIF21B GRIPAP1 MTUS1 SRSF3 GTF2A1 CBX1 STMN1 GABRG2 PNPLA6 MCOLN1 STIL RIC8A ZFPM2 FYN MSH3 LRRN1
RFC3 ZNF616 CEP170 SEPTIN9 POLA2 NRXN1 TMEM179 NTRK3 MLLT11 AKR1B1 BASP1 ZNF627 SEZ6L CYP51A1 POMK CEP63 HES6 SGSH RPL3 MEST RTN1 NFIB WASF3 PCBP2 GLIPR1L1
TSHZ1 NUDT5 HIP1R PANK3 EZR PODN EIF3F NELL2 SYT6 ST8SIA2 CRTAP FLNC CLNS1A OSBPL1A IVNS1ABP RPL6 XRCC5 CENPF CUL9 TMX4 PLXNA4 ZNF780A RAI1 FANCL EIF4B
CUX2 SUGP2 SUPT16H MYT1L PCIF1 GINS2 ZNF25 PABPC1 LHX8 DUSP5 EIF3C PSMD1 ATP9A SF3A3 PDCD11 LRIG3 TSPYL5 RPL19 MATCAP1 PDAP1 SLC38A5 RALGAPA2 DHFR NUDT4 UBTF
EFS VWF HSD11B2 NAP1L1 H3-3B SESN3 TDRKH NUDT15 TBCE MCRS1 PWP1 RUSF1 HAPSTR1 GJD2 GLUL SF3A2 IRAK1BP1 CHD7 MTSS1 TMED4 CSNK1E LGALS3BP SEZ6 SLC25A48 PLOD1
UBE2L6 TCF7L2 PLSCR3 DUT ZFHX4 HTR1A ADGRG1 HEATR1 RCC1L BOK PBRM1 POLR3D NOP9 UBE2E3 WDR6 NDUFV1 ARL10 SMAD1 ANP32A ANKRD13B MPP2 SPTBN1 ZNF286A CDCA7L TNFAIP1
SLC25A29 SEMA6C TMEM98 BCL11A GAA FNDC5 IGF1R CAMKV CDH2 NXPH4 CSRP2 RPL15 MTCL2 KCTD20 PKMYT1 VDAC3 B3GALNT2 PBLD SLC26A2 TEX261 NOC2L RRP7A INTS1 TLN2 HSPD1
RTL8C NCAM1 ATP5PD ACVR1 PHLDA1 FANCF EIF4A2 STAT2 KDM1A PLCL2 HMGB3 GART PFKFB3 HECW2 TPM3 SGK1 ELAC2 CDC5L HNRNPAB CSNK2B ENC1 MGAT5B TBC1D16 IDH1 CYFIP1
RTL6 APOL4 FAAP100 HMGB1 KCNA6 FASN NAP1L4 LARS1 PRTFDC1 TMCC1 CGREF1 FECH CYB5R5 CENPH DNAJC14 SND1 SERPING1 BBS2 EDIL3 CAPRIN1 IPO5 DPYSL3 IFIT5 RREB1 HLCS
MFAP4 CALCOCO1 UBE4B ST18 TMEM120B COLGALT2 ACAA2 ASS1 NLK AARS1 PA2G4 ZNF727 KLHDC8A HPS4 MRPL30 RCC2 NUMA1 TMEM14B FADS2 CADM3 CAMK4 TMOD2 DPYSL5 RHOBTB3 ATP6V0E2
MTHFD1 TTC3 EBF1 NLRP4 CDK6 COPS6 GANAB RBBP4 JRK CYBC1 PRAME PLCH2 EFTUD2 RECQL ST6GALNAC5 TTF1 PPIA EP400 TMEM209 MEX3A ATP2C1 CSNK2A2 GTF2F2 TSPAN9 HNRNPU
CSRNP2 EOMES AGO1 DST ARVCF PCDH9 PHRF1 MPPED2 HILPDA ATP11C DBN1 TXNRD1 CCT2 QTMAN ZFAND5 ROBO3 SMARCC1 NAE1 TBC1D24 CALD1 PABPC4 CTPS1 BAX BCLAF1 ABTB3
USP5 CEACAM21 DNASE1L1 EPHA4 NTF3 MPRIP TCHP CRTAC1 RNF220 TUB LRRC55 RBM14-RBM4 LETMD1 SUMF2 MSH2 ZNF606 TCEANC2 FBN3 CAND1 DHCR24 OBSL1 COPG2 MAOA TMEM132B PUS7L
BAZ2B GPRIN1 SNRNP200 POLDIP2 SMARCC2 U2AF1 NIPSNAP3A AKAP13 PSMC5 NHLH1 PLXNB1 PRIM1 LANCL1 GCN1 RBFOX2 PEDS1 CHMP6 ACTG1 AGK ADCY1 HDGF PCGF3 POLR1E ZFP90 DDAH2
GPR173 AGPS RELN BLTP2 ZIC1 TGFBI FAHD2B CXXC5 CLEC4G PSME3IP1 MRPS14 LDLR ITGB1 INTS5 HP1BP3 PCNA SNRPA COG4 THOC5 PTPN18 IMPG2 SNX17 LYRM9 JPT2 ZRANB2
SYCP2 DCLK2 SCG3 SPECC1L ELAVL4 ZNF708 ARHGAP28 ADGRB3 TPR ZBTB18 CADM4 TMEM106B ZFP14 TBC1D30 DCAF7 EIF3D DCTN1 LANCL2 BTF3L4 GPRIN3 RELL2 ARAP1 VPS25 ELAVL3 LAS1L
ISLR2 PITRM1 NRCAM RRP1B KLHL22 KNOP1 GNAI3 GORASP2 RACK1 ZNF84 EML5 PFKL HMG20B CAPN1 CIZ1 HNRNPUL1 SMOC1 RRM2 HIRIP3 RNPS1 FZD7 CPE CCDC50 ACTC1 RTL10
KDM2B CELF3 PDIA4 MAPK8 ROBO1 DPYSL4 TAF1C FZD9 WDR1 CRACD MTG1 ADD2 RRM1 VARS1 NEUROD1 VDAC1 MAB21L1 RNF34 MAPK6 UHRF1 SNN PARP1 ZBED4 HMGN5 HEXD
CANX ZNF629 PSD3 ZNF33A DDR1 SH3GLB2 MYO18A STK25 RPS6KL1 HDGFL3 FGF9 CD99L2 HOOK2 CSDE1 RNASEH2A MAPT PDHA1 NBEA ZNF532 DMAC1 DNAJB5 NACAD RAB3D NDRG3 AIF1L
PGRMC2 CHML NES ORMDL3 TMTC4 SLC29A1 ERV3-1 ADAMTS7 ABCC1 SACS KIAA1549L PRKD3 TKFC UBL7 OTX2 NSG2 PIK3R3 SOAT2 GMPS DYNC1H1 TPGS2 MAPRE2 MDGA1 RUVBL2 SQLE
NDRG4 CCDC14 EID1 NUP93 PLCG1 CDK5R1 LPCAT1 CBR4 FSCN1 GLCE RAN CCT3 PHGDH APBA2 NCAN NPDC1 POLE SMYD3 LPCAT4 SERBP1 ALDH9A1 ANTXR2 ATCAY TOP2B RPS8
G6PC3 TMEM132A SLC38A1 TP53BP2 TMEM63B NEUROG1 SLCO2A1 COX15 FSTL4 PGAP4 NREP FTO PHC2 NKAIN3 MTURN PCNX4 ZNF646 TENM4 VAT1 ASTN2 LRBA ERLN CSRNP3 URM1 RTCB
PAPSS1 ZEB2 LRIG1 ACKR3 CHD4 NETO2 ELAVL2 RPS23 LIMK2 G3BP2 SRRM4 CELF2 STS GPR12 CLEC16A ZNF219 HMGCR NOPCHAP1 PAG1 PHF6 ZWILCH ENTPD1 RTN4 CILK1 SOX11
ZBTB12 GNB3 APEX1 LZTS1 BCAT1 ARFGAP1 CTR9 GTF3C2 SEMA4G STX1B LRRN3 ZKSCAN1 SPAG9 MRPL17 CDKN2C IL6ST NRIP1 DERL1 BLACAT1 SLC29A4 CHGB ANKRD46 TSLIG3B SLC25A3 IGFBPL1
NSUN4 PPEF1 CAMSAP1 PAQR4 ZNF512 PRKAG2 NRSN2 ULK3 ASIC1 TK1 AFF1 PPP5C PTPRA RPL7 CNTNAP2 FAM107B FOXE3 TAGLN3 NPTXR IMPDH2 ARNT2 AFAP1 SIM1 TADA3 NUP62
LIMCH1 TUBB3 VPS39 PALM2AKAP2 APEH ZYG11B DCC FOXRED2 MYO1B SEPTIN3 NINL PHLDB1 LMBR1 MYH10 CLTC CDC42EP3 CDC45 CDH18 LRRC41 MCM3 FMNL2 MED4 ZNF41 COL19A1 F2R
PWP2 SPOCK1 B3GALT1 ZNF76 LIMD2 DBNL PLPPR3 CFAP97 GALNT14 SF3B2 ACTR1A

Study: GSE115542
Link: https://rummageo.com/term-search?q=GSE115542
